Gene list: Citalopram (hydrobromide)_Hs 766T
Species: Homo sapiens
Database: Harmonizome dataset Tahoe Therapeutics Tahoe 100M Perturbation Atlas
Description: Citalopram (hydrobromide) perturbation in Hs 766T cell line (Tahoe Therapeutics)
Set type: drug perturbation
Association: gene-drug perturbation associations by differential expression of gene following drug perturbation
Measurement: gene expression by RNA-seq

Increased expression (100):
TIMP3 LMO7 PDLIM5 KRT6A SLC35F3 PHLDB2 ALCAM TRIO PALM2AKAP2 RACK1 FTH1 FKBP5 CD55 HERC4 AKAP13 ESYT2 KCNMA1 RASAL2 PDE4D GRB10 HSPG2 MPRIP IL1RAPL1 PSD3 ADAMTS6
PLEC F3 CALB1 ANO1 HMGA2 PALLD TJP1 FLNA RNF217 EGR1 MBOAT2 ABI3BP ATP2B4 KIAA1671 RCOR1 LAMA5 RABGAP1L THSD4 IGF2 EFNA5 DSPP PODXL SLC6A6 ZMIZ1 VCL
ABLIM3 MTSS1 TINAGL1 MICAL2 LRRFIP1 TNS3 CDH11 ERGIC1 INTS6 SULF1 BCAR3 LAMC2 PRSS23 UTRN DPYD GLUL THBD DGKH FBXO11 IGFBP6 ASAP2 ITGBL1 CAPRIN2 ANKRD11 MAP4K4
ZC3HAV1 PGM3 GBE1 IGF2BP2 ZFP36L1 PTHLH EFNB1 STT3A ITPR3 CLMB MT1X FZD4 AMOTL1 SEMA4A PCDH1 IGFBP3 ZSWIM6 ITGA3 WNT2B IFIT1 RPS15A SLCO1B3 PLXNA2 FLG RPL3

Decreased expression (100):
GAPDH ENO1 UBC ASPH NAMPT MYOF AHNAK HSP90B1 CLU PTMA ARL6IP1 RPS27A KRT17 RPS21 HSPA5 CANX TMSB10 ITGA2 CD44 NPM1 APLP2 B2M STC1 KMT2E HSP90AB1
KIAA1217 TMSB4X PKM ITGA6 PGK1 DHRS3 NAP1L1 NUCKS1 CTNND1 LDHA RPLP2 MBNL1 LMNA ALDH3A1 TOP2A CEMIP HLA-B H1-0 KTN1 RBM39 CTNNA1 TPT1 OGA POTEF RPS6
RPS8 ARFGEF2 SERINC3 STAU1 ANXA2 RPS13 YBX3 YWHAB KDM3A CALU MYH9 ANLN UBE2V1 RPS24 TM4SF1 RPS3 COPB1 CAV1 IFI16 S100A10 GOLGA4 ERC2 FOXP1 ZNF292 NFAT5
PLAT PCBP2 S100A6 SLC5A3 LOC112694756 PDIA3 ARHGAP29 CAMK2D GNAS POLR2A CD99 RPL7A RIN2 TPX2 PPFIBP1 SLC25A37 SMAD3 EIF4A1 PRRC2C ARID4B VMP1 RPS12 RPS25 PTK2 DSTN
